ETC-206_PANC-1
Homo sapiens, Harmonizome dataset Tahoe Therapeutics Tahoe 100M Perturbation Atlas

ETC-206 perturbation in PANC-1 cell line (Tahoe Therapeutics)

Set type: drug perturbation
Association: gene-drug perturbation associations by differential expression of gene following drug perturbation
Measurement: gene expression by RNA-seq

Increased expression (100):
AKAP12, FBL, AHNAK, HSP90AB1, HSP90AA1, KCNMA1, ENO1, NPM1, HSPD1, CENPF, DNAJC5, APLP2, ACTG1, HSPA8, MACF1, EIF4G2, HNRNPU, SUPT5H, SET, HNRNPA2B1, MYH9, POTEF, DST, PITPNC1, PAF1,
UACA, SDK1, EIF3A, LDHA, ANKRD11, SRRM2, HSPA9, MKI67, TOP2A, SFTPA2, SYNCRIP, AFAP1, TPM3, TNS3, EIF4G1, DEK, PCBP2, CCT4, EIF2AK2, SFPQ, PARP14, RPS3, DNAJA1, RPL4, BNIP3,
PKM, RPS12, CTBP2, NFE2L1, EIF4A1, STAT1, IPO7, CCT6A, DSTN, HNRNPA1, HERC4, KTN1, PTGES3, LSM14A, CBX3, TPR, NACA, PRELID2, PTK2, FAT1, KIF5B, ASPH, ARID1B, MED13L, APP,
BZW1, HNRNPR, SMAD3, ARL6IP1, EIF4B, YAP1, ICAM1, CA8, PRRC2C, NIPBL, MYL6, SQSTM1, SYNE2, EPRS1, ANP32A, TLN1, HUWE1, CKAP5, BAZ1B, FXR1, PTPRJ, PLOD2, SERBP1, YWHAQ, YBX1

Decreased expression (100):
GAPDH, RPS16, VIM, SERPINE1, EGR1, HSP90B1, RTN4, CD44, ZFP36, HSPA5, TM4SF1, SCD, ZCCHC7, TMEM123, SMURF2, TMEM41B, EXT1, EGFR, AP2B1, ERRFI1, FNDC3B, VCL, NF1, SLC38A2, VMP1,
MON2, WSB1, FTL, H1-0, JMJD1C, PHLDA1, CTSD, RAB7A, ELL2, BMAL2, RAB1A, NCEH1, NDRG1, CMSS1, RASAL2, KLF7, RAP1B, SEC31A, MAP1B, RPL35A, SPRED2, EHBP1, ERO1A, JUN, SPAG9,
BIRC6, GCNT2, TMSB10, RPL28, MAP4, CARD18, SAMD4B, DDAH1, UBC, RPS13, EPAS1, RPLP2, KLF6, WDR45B, CDCP1, LOC112694756, ACTN4, BLZF1, RPS25, FOXO3, UAP1, ZBTB20, ITPR2, SBF2, MORF4L2,
ARF4, NFX1, RPS5, ATF6, RPS27, SEC14L1, DPYSL2, S100A10, RPS24, ASTN2, IER3, BRAF, ASNS, HMGA1, MCTP1, TMEM263, NPC1, MED29, NUP58, ZNF780B, HDAC9, RABGAP1L, TMEM165, NABP1, RPS6KC1
